Organism: Homo sapiens
Source: Enrichr library RNAseq Automatic GEO Signatures Human
Set type: genes differentially expressed between conditions of a GEO RNA-seq study

Up-regulated or higher (250):
A4GALT, ABCA4, AC092651.1, AC108938.5, AC110615.1, ACSF2, ADAMTS10, ADCY4, ADM, ADORA2A, ADSS1, AK4, AL513122.2, ALDOC, ANGPTL4, ANKRD37, ANO2, APOE, AQP5, ARSA, ARVCF, ASS1, B3GALT4, BACE2, BGN,
BLCAP, BOK, C1orf21, C1orf54, C1QTNF1, C1QTNF5, C2CD4B, C5orf46, CA11, CAPS, CARD16, CCL2, CD34, CDC42EP5, CDKN1C, CDRT4, CEACAM19, CHRNA1, CLDN3, CLIP3, COL18A1, COL1A2, COL4A2, COL5A1, COL6A1,
COL6A2, COL9A2, CORO2B, COX7A1, CPLX1, CPNE5, CPQ, CRELD1, CTHRC1, CTSF, CTSK, CX3CL1, CXCL12, CXCR4, CYP27A1, DAPK3, DDIT4, DENND6B, DEPP1, DMPK, DNAH8, DNAJC4, EBF4, EEF1A2, EFEMP2,
EFNA1, EGLN3, EMILIN1, ENO2, ENTREP1, FAM229A, FBLN5, FBXO32, FCGRT, FER1L4, FSTL3, GADD45B, GALNT15, GAS6, GDF6, GDF7, GIPC3, GJA5, GNA14, GP1BB, GPAA1P1, GPAA1P2, GPR146, GRN, GSN,
HAPLN3, HDAC5, HES4, HIF3A, HLA-B, HSD17B14, HSD17B2, HSF4, HTRA1, HYI, ICAM1, IDUA, IER3, IFI27, IGF2, IL11RA, IL32, IL3RA, IL4I1, IL4R, INHBA, INKA1, ITGA11, JUNB, KANK3,
KHDRBS3, LAMB2, LCAT, LIMS2, LPAR2, LRP1, LTBP3, LTBP4, MAFK, MAGED2, MAP1LC3A, MARCHF2, MEGF6, MFAP2, MFGE8, MGP, MMP10, MMP11, MMP2, MN1, MRC2, MST1, MTMR9LP, MTRNR2L1, MTRNR2L6,
MTRNR2L8, MYL9, MYO15B, NARF, NDRG1, NFATC4, NFKB2, NNAT, NUDT14, OPTN, P2RX4, P4HA3, PALM, PBXIP1, PCDH12, PDGFB, PDIA5, PGBD3, PGF, PGGHG, PIK3R6, PLA2G4C, PLAC8, PLD3, PLEKHO1,
PLOD1, PLTP, PODN, PPARG, PPP1R13L, PTGIS, RAMP2, RASA4, RASA4B, RASSF4, RELB, RGCC, RGS3, RP11-1223D19.1, RP11-514P8.6, RP11-693N9.2, RP11-949J7.8, RTKN, SAMD14, SCG5, SELENOM, SEMA3G, SEMA6C, SEPTIN4, SEZ6L2,
SGIP1, SHC2, SIRPB2, SLC2A1, SLC7A7, SLC9C2, SMAD7, SPAG4, SPINT2, SPNS2, SRRM3, ST6GALNAC6, STAP2, STARD10, STING1, SULF2, SULT1A3, SYNPO, SYTL2, TAGLN, TBX1, TCF7L1, TCIM, TGFB2, TGFBI,
TIMP3, TLE2, TMEM132A, TMEM217, TMEM255B, TMEM44, TNFRSF14, TNFRSF4, TNIP1, TP53I11, TPM1, TRAPPC6A, TRO, TSPAN18, TTLL3, UBA7, VAT1L, VIL1, VWA1, VWF, WNK4, YPEL3, ZACN, ZNF358, ZSWIM4

Down-regulated or lower (250):
NEMP1, MTBP, ADAMTS9, CDC25C, NCAPD3, TPX2, PIMREG, TRIM14, CENPA, MIS18A, BRIP1, CCNB2, PBK, TICRR, PRC1, SPC25, CCNB1, KIF23, CEP128, DSCC1, NUP35, RBL1, MCM2, KIF18A, KIFC1,
NCEH1, LIN9, ARHGAP11B, PSAT1, BRCA1, G0S2, CENPE, ZNF367, AURKA, NCAPG2, PLK4, NUSAP1, CIT, CENPL, ORC6, NEIL3, RFC3, SGO1, SHCBP1, MCM5, TCF19, BUB1B, PTGER4, KIF14, CDC7,
ECT2, PARP1, RFC5, PRR11, CDC45, CKAP2, SPDL1, SERPINB2, APOBEC3B, TACC3, SKA1, MAD2L1, MTHFD1, KIF4A, NEK2, DDX21, TTK, MCM6, CDCA2, TRIP13, NUF2, E2F2, RRM1, KNL1, CCNA2,
ERCC6L, CHAF1A, FANCA, SUV39H2, TOX, TIMELESS, ELOVL6, CDCA5, HASPIN, HELLS, TMPO, PRIM1, CDCA7, DTL, CDC20, BRCA2, LRP8, E2F1, TFRC, DEPDC1B, NDC1, NCAPH, PCNA, RUMY2, KIF15,
GCLM, PLK1, ARHGAP11A, AURKB, DAW1, KIF11, DNMT1, CENPW, MYBL1, ODC1, FIGNL1, KIF20B, TYMS, CDKN3, FANCI, VRK1, CENPI, CENPF, UHRF1, SPAG5, NUDT15, ASF1B, ZWILCH, CHAF1B, CCNE2,
SKA3, GINS2, SPC24, MKI67, IQGAP3, KIF24, DHFR, PASK, PCLAF, KNTC1, GABBR2, CDCA8, BIRC5, RACGAP1, CLSPN, MTFR2, TROAP, DLGAP5, ASPM, EME1, WDR76, RAD18, CDK1, ITGB1P1, PFAS,
RGS4, GINS1, STEAP1, SUV39H1, WDHD1, UBE2C, ESPL1, BRI3BP, GMNN, ORC1, DBF4, OIP5, SMC2, HMGA2, ADAMTS1, BLM, SACK1D, DNA2, XRCC2, USP1, CEP55, ZWINT, POLE2, DARS2, RAD51AP1,
CHAC2, DEPDC1, RAD54L, ATAD2, CCNF, MCM10, RFWD3, E2F8, RP11-463D19.2, HMGB2, SERPIND1, FAM111B, CDKN2C, KIF2C, POLQ, NDC80, POLR1G, GTSE1, KNSTRN, IGF2BP3, KIF18B, MCM8, ESCO2, MCM4, DCLRE1B,
CDC6, LSM12P1, DEK, NCAPG, CIP2A, RAD51, CSE1L, IL33R, UBE2T, POLA1, PRKAR2B, SGO2, MELK, CENPK, KIF20A, CKS1B, KIF22, CENPU, STRIP2, FEN1, PARPBP, CKAP2L, EXO1, LMNB1, FBXO5,
HMMR, CDT1, CCDC34, TTF2, ADTRP, BUB1, STIL, ALDH1A2, ANLN, E2F7, HJURP, MYEOV, TOP2A, RRM2, PSMC3IP, CDC25A, SAPCD2, GINS4, RTTN, FOXM1, DIAPH3, SMC4, PKMYT1, INCENP, FANCD2

Gene list: Implication Noncoding Hypoxia Revealed GSE76743 2
Study: GSE76743
